# Lidocaine (hydrochloride)_NCI-H661

Organism: Homo sapiens
Source: Harmonizome dataset Tahoe Therapeutics Tahoe 100M Perturbation Atlas
Set type: drug perturbation
Association: gene-drug perturbation associations by differential expression of gene following drug perturbation
Measurement: gene expression by RNA-seq

Lidocaine (hydrochloride) perturbation in NCI-H661 cell line (Tahoe Therapeutics)

Increased expression (100):
- COL11A1 (collagen type XI alpha 1 chain)
- PCLO (piccolo presynaptic cytomatrix protein)
- TOP2A (DNA topoisomerase II alpha)
- COL5A2 (collagen type V alpha 2 chain)
- MYH9 (myosin heavy chain 9)
- NUCKS1 (nuclear casein kinase and cyclin dependent kinase substrate 1)
- UACA (uveal autoantigen with coiled-coil domains and ankyrin repeats)
- DST (dystonin)
- CALR (calreticulin)
- HNRNPU (heterogeneous nuclear ribonucleoprotein U)
- ADGRV1 (adhesion G protein-coupled receptor V1)
- TENM3 (teneurin transmembrane protein 3)
- CENPF (centromere protein F)
- RERE (arginine-glutamic acid dipeptide repeats)
- IGF2BP3 (insulin like growth factor 2 mRNA binding protein 3)
- H1-4 (H1.4 linker histone, cluster member)
- WSB1 (WD repeat and SOCS box containing 1)
- PEG10 (paternally expressed 10)
- LAMC1 (laminin subunit gamma 1)
- ENAH (ENAH actin regulator)
- ITGAV (integrin subunit alpha V)
- NR2F1 (nuclear receptor subfamily 2 group F member 1)
- PRKDC (protein kinase, DNA-activated, catalytic subunit)
- TMSB4X (thymosin beta 4 X-linked)
- ARL6IP1 (ARL6 interacting reticulophagy regulator 1)
- H1-0 (H1.0 linker histone)
- FNDC3B (fibronectin type III domain containing 3B)
- NFKBIA (NFKB inhibitor alpha)
- BBX (BBX high mobility group box domain containing)
- RPL3 (ribosomal protein L3)
- AGAP1 (ArfGAP with GTPase domain, ankyrin repeat and PH domain 1)
- ERO1A (endoplasmic reticulum oxidoreductase 1 alpha)
- LRRC4C (leucine rich repeat containing 4C)
- COL3A1 (collagen type III alpha 1 chain)
- TPM3 (tropomyosin 3)
- MAP4K4 (mitogen-activated protein kinase kinase kinase kinase 4)
- TXNRD1 (thioredoxin reductase 1)
- TPX2 (TPX2 microtubule nucleation factor)
- HSP90B1 (heat shock protein 90 beta family member 1)
- ISG15 (ISG15 ubiquitin like modifier)
- TMTC2 (transmembrane O-mannosyltransferase targeting cadherins 2)
- RASAL2 (RAS protein activator like 2)
- MACF1 (microtubule actin crosslinking factor 1)
- ITGB1 (integrin subunit beta 1)
- CKAP5 (cytoskeleton associated protein 5)
- CFL2 (cofilin 2)
- YWHAZ (tyrosine 3-monooxygenase/tryptophan 5-monooxygenase activation protein zeta)
- MDK (midkine)
- TBC1D5 (TBC1 domain family member 5)
- TEX11 (testis expressed 11)
- MED13L (mediator complex subunit 13L)
- OSBPL10 (oxysterol binding protein like 10)
- SUPT5H (SPT5 homolog, DSIF elongation factor subunit)
- ENO1 (enolase 1)
- SRPK2 (SRSF protein kinase 2)
- RHOA (ras homolog family member A)
- DYNC1H1 (dynein cytoplasmic 1 heavy chain 1)
- SAMD4A (sterile alpha motif domain containing 4A)
- USP34 (ubiquitin specific peptidase 34)
- PARD3 (par-3 family cell polarity regulator)
- STAT1 (signal transducer and activator of transcription 1)
- TNRC18 (trinucleotide repeat containing 18)
- TRIO (trio Rho guanine nucleotide exchange factor)
- SETD5 (SET domain containing 5)
- NCKAP1 (NCK associated protein 1)
- HECTD1 (HECT domain E3 ubiquitin protein ligase 1)
- ARID1B (AT-rich interaction domain 1B)
- AP3B1 (adaptor related protein complex 3 subunit beta 1)
- DNAH14 (dynein axonemal heavy chain 14)
- ZNF638 (zinc finger protein 638)
- R3HDM1 (R3H domain containing 1)
- ABL2 (ABL proto-oncogene 2, non-receptor tyrosine kinase)
- TPT1 (tumor protein, translationally-controlled 1)
- APLP2 (amyloid beta precursor like protein 2)
- PACS1 (phosphofurin acidic cluster sorting protein 1)
- CDC73 (cell division cycle 73)
- LRMDA (leucine rich melanocyte differentiation associated)
- VAPA (VAMP associated protein A)
- CRISPLD1 (cysteine rich secretory protein LCCL domain containing 1)
- B2M (beta-2-microglobulin)
- PGK1 (phosphoglycerate kinase 1)
- JMJD1C (jumonji domain containing 1C)
- GREB1L (GREB1 like retinoic acid receptor coactivator)
- RNF213 (ring finger protein 213)
- PCDH7 (protocadherin 7)
- RBPJ (recombination signal binding protein for immunoglobulin kappa J region)
- NCOR1 (nuclear receptor corepressor 1)
- CCNL1 (cyclin L1)
- LDHA (lactate dehydrogenase A)
- CADM2 (cell adhesion molecule 2)
- IGF2BP2 (insulin like growth factor 2 mRNA binding protein 2)
- LSM14A (LSM14A mRNA processing body assembly factor)
- ACTN4 (actinin alpha 4)
- AK1 (adenylate kinase 1)
- ABCA1 (ATP binding cassette subfamily A member 1)
- ERBB4 (erb-b2 receptor tyrosine kinase 4)
- CDC42BPA (CDC42 binding protein kinase alpha)
- PTBP3 (polypyrimidine tract binding protein 3)
- TAF1D (TATA-box binding protein associated factor, RNA polymerase I subunit D)
- MTHFD1L (methylenetetrahydrofolate dehydrogenase (NADP+ dependent) 1 like)

Decreased expression (100):
HSP90AA1, TSC22D2, GAPDH, TMSB10, MARCHF6, TRPS1, CDH10, NOP58, BACH2, WDR43, USP53, SRP72, PARD3B, NIPBL, HSPA5, ANK2, PLPP1, RPS21, RPLP1, PSME4, PFN1, GNAS, EIF1, HNRNPA2B1, HCN1,
PRR16, TUT4, RPLP2, SMCHD1, CSMD3, HS3ST5, RPS23, SERBP1, PRTG, PABPC1, RAPGEF2, MPP2, CANX, MTREX, RPL11, CRY1, VGLL3, TAS2R14, KMT2E, ATP5F1B, HMGB1, SMAP1, RPS8, USP15, KDM2A,
QKI, BLTP2, RPL19, RPL13A, PHF21A, KMT2C, SFRP4, EIF3H, HBS1L, HS6ST2, PTGES3, RPL39, DNAJC1, BDP1, AKAP9, PSMD3, TFRC, ZFR, NME2, FIP1L1, CACNA2D1, RPL12, MYL12B, TAB2, WDR70,
RPL32, COX6B1, DCBLD2, ATP5F1E, RPS10, CAMKMT, COXFA4, RAB1A, CCN2, PRPF40A, TNRC6B, CLSPN, YES1, ZNF217, RPL18, UQCRB, NPAS3, BMPR2, PA2G4, FAM171B, LUC7L3, SLC25A5, CHD1, RPL10A, ACTG1
